Organism: Homo sapiens
Source: Enrichr library LINCS L1000 Chem Pert
Set type: genes differentially expressed after treatment with a drug or compound
Resource: https://clue.io/

Up-regulated or higher (90):
TOX4, CROCC, ALDH7A1, ANKRD34C, NBR1, GRID2, COL8A2, SSTR3, ERLIN1, INTS9, SLC29A1, PGAM1, SPPL2B, PLP1, RTN2, SERPINB13, CSTF2T, RPL31, ADH5, SLC30A10, DHPS, MTMR7, ITCH, CDHR1, GCLC,
RFX1, SOS2, ERC2, PLXDC1, HAVCR1, SQLE, POLR3F, PRX, RREB1, FRZB, MNAT1, RENBP, SLC3A2, PLTP, POLR2I, NPEPL1, SPINK2, DTNA, EDA2R, SNCA, PLSCR2, JUN, SLC22A1, DRD2, RIMS2,
RGS5, GGCX, PODXL, C2CD5, RPL18, ASMTL, NQO2, MARS1, DYNC2LI1, SLC38A6, IDH3G, H4C4, BTF3P11, ASRGL1, C5, MTMR1, SPN, DOCK6, SRGN, CASP5, MEIS3P1, AKAP13, CDH3, TMPRSS3, NPRL3,
REEP4, MAP2K2, ATP2C1, RFPL2, SIKE1, CDK6, SOD2, SNAPC3, FRS3, PLXNA1, LMX1B, NCR3, PLS3, ADCY9, CYP2W1

Down-regulated or lower (53):
- AASS (aminoadipate-semialdehyde synthase)
- ABI2 (abl interactor 2)
- ADGRB3 (adhesion G protein-coupled receptor B3)
- AK2 (adenylate kinase 2)
- AKAP6 (A-kinase anchoring protein 6)
- ALDH4A1 (aldehyde dehydrogenase 4 family member A1)
- ARHGAP33 (Rho GTPase activating protein 33)
- ASGR2 (asialoglycoprotein receptor 2)
- ATP6V0A1 (ATPase H+ transporting V0 subunit a1)
- C11orf71 (chromosome 11 open reading frame 71)
- CALCRL (calcitonin receptor like receptor)
- CALU (calumenin)
- CAPRIN1 (cell cycle associated protein 1)
- CBR3 (carbonyl reductase 3)
- CCNB2 (cyclin B2)
- CD2BP2 (CD2 cytoplasmic tail binding protein 2)
- CDC14A (cell division cycle 14A)
- CFLAR (CASP8 and FADD like apoptosis regulator)
- CLEC7A (C-type lectin domain containing 7A)
- CLN5 (CLN5 lysosomal BMP synthase)
- COPZ2 (coat protein complex I subunit zeta 2)
- CUL4B (cullin 4B)
- DPYD (dihydropyrimidine dehydrogenase)
- DRD1 (dopamine receptor D1)
- EIF5A (eukaryotic translation initiation factor 5A)
- ESR1 (estrogen receptor 1)
- FUBP1 (far upstream element binding protein 1)
- GJB3 (gap junction protein beta 3)
- GPRASP3 (G protein-coupled receptor associated sorting protein family member 3)
- GRM1 (glutamate metabotropic receptor 1)
- GUCY1B1 (guanylate cyclase 1 soluble subunit beta 1)
- HBB (hemoglobin subunit beta)
- HS3ST3A1 (heparan sulfate-glucosamine 3-sulfotransferase 3A1)
- HSPH1 (heat shock protein family H (Hsp110) member 1)
- KAT2B (lysine acetyltransferase 2B)
- MELK (maternal embryonic leucine zipper kinase)
- NPRL2 (NPR2 like, GATOR1 complex subunit)
- PARP2 (poly(ADP-ribose) polymerase 2)
- PDGFA (platelet derived growth factor subunit A)
- PMAIP1 (phorbol-12-myristate-13-acetate-induced protein 1)
- PRCP (prolylcarboxypeptidase)
- QKI (QKI, KH domain containing RNA binding)
- RAD9A (RAD9 checkpoint clamp component A)
- RASGRP2 (RAS guanyl releasing protein 2)
- SATB1 (SATB homeobox 1)
- TAF7L (TATA-box binding protein associated factor 7 like)
- TMEM230 (transmembrane protein 230)
- ZMIZ1 (zinc finger MIZ-type containing 1)
- ZNF862 (zinc finger protein 862)
- ZSCAN18 (zinc finger and SCAN domain containing 18)
- ZSCAN2 (zinc finger and SCAN domain containing 2)
- ZSCAN5A (zinc finger and SCAN domain containing 5A)
- ZSWIM1 (zinc finger SWIM-type containing 1)

Gene set: CPC005 A549 6H-indirubin-3-oxime-10.0
